# MCF7 PD98059 10UM 24H

Organism: Homo sapiens
Source: Enrichr library Sciplex Drug Perturbation Signatures 2025
Set type: genes differentially expressed after treatment with a drug or compound
Resource: https://jaspar.elixir.no/

Up-regulated or higher (498):
AAK1 ABCC3 ABHD18 ABL1 ABLIM1 ACYP2 ADGRG6 ADIPOR2 ADNP AEBP2 AGAP1 AGPAT3 AKT1S1 ALDH18A1 AMBRA1 ANKRD13D ANKRD27 ANKRD28 AP3S1 APOD APOLD1 ARAP2 ARF1 ARFGEF3 ARHGAP11B
ARSG ASCC3 ASPM ATAD2B ATG10 ATG12 ATP2B4 ATP5F1C ATP5F1E ATP9A AVEN BABAM2 BAZ1B BCAS1 BCAS4 BCKDHB BCL7A BLTP3B BPTF BRD4 BRWD1 CABIN1 CALM1 CAMTA1 CANT1
CASK CATSPERB CBR4 CBX6 CCAR1 CCDC170 CCDC7 CCSER1 CCZ1B CD109 CD44 CDC25C CDC27 CDC42BPB CDK5RAP2 CDKAL1 CDYL CELF1 CELSR2 CENPE CEP192 CEP89 CHLSN CLCN7 CLDN4
CLSTN2 CMC1 CNNM2 CNOT1 CNOT11 COA1 COG5 COL12A1 CPA6 CPT1A CRYBG1 CS CSDE1 CSNK2A2 CST3 CTNNA1 CUEDC1 CUL2 CUX1 CXXC5 CYRIB DAAM1 DBI DCAF16 DCAF7
DCBLD2 DCDC2 DCP2 DDX50 DENND1A DENND4C DENND5A DFFA DHTKD1 DIP2B DMXL2 DNAAF9 DNAH14 DNAJC13 DNAJC15 DNMBP DOCK1 DOCK4 DPEP2 DPH6 DSPP DST DYNC1H1 EEF1D EEF2K
EIF2AK2 EIF4B EIF4E2 EIF4G1 ELAPOR1 ELP2 EMB EML5 EPC1 EPS15 ERBB4 ERLIN2 EXOSC1 FAM120AOS FAM174B FAM91A1 FCHSD2 FGF12 FKBP3 FKTN FLNB FNIP2 FTH1 FUT8 FXYD3
GALNT18 GALNT6 GATAD2B GBE1 GFRA1 GLG1 GLRA3 GNPNAT1 GOLGB1 GPC6 GPD2 GPS2 GRINA GSE1 GSK3B GSTM3 GSTO2 GTF2F2 GTF2I GTF3A HACD2 HACL2 HDAC8 HECTD1 HEXA
HLA-B HLA-E HMCN1 HNRNPL IFI6 IFT43 IGF1R IGFBP5 IMMP2L INTS13 IPO8 IRF3 ISG20L2 ISOC1 ITGB5 ITPRID2 JTB KANSL1 KAT6B KDELR1 KDM6A KIDINS220 KIF22 KLHL12 KLHL24
KLHL36 KMT2A KRIT1 LAMP2 LAPTM4B LARP1 LCOR LDB2 LDLRAD4 LGALS3 LGALS3BP LPGAT1 LRCH3 LTAP1 LUC7L LYPD6B LYPLAL1 MACF1 MACROD1 MACROD2 MAGI3 MALRD1 MAN1A1 MAP3K7 MAPKAP1
MAST4 MAVS MBOAT2 MCFD2 MDM4 MED12L MED13 METAP2 METRNL MGAT4A MIA2 MICU2 MLEC MMAB MPHOSPH9 MPP2 MPP3 MPPED2 MRPL13 MRTFA MRTO4 MSI2 MTA3 MTDH MTREX
MXD4 MYH14 MYO10 MYO9A MYOF NAA20 NAA25 NAA38 NAA50 NAV1 NBEAL1 NBPF15 NCAM2 NCAPG2 NCKAP5 NDC80 NDUFV3 NEBL NECAB1 NEDD4L NEK8 NFE2L1 NHS NINL NLK
NOL10 NOP58 NRCAM NRDC NSD2 NUP85 OGA ORAI2 OSBPL1A OSBPL9 OTUD7B PABPC1 PAIP2 PARD3 PARD6B PCDHB16 PCYOX1 PHACTR2 PHF20 PITPNC1 PLCB4 PLEKHA5 PLEKHA8 PLK2 POLK
POLR3C POTEF POU2F1 PPFIBP1 PPM1E PPP2CB PPT1 PREX1 PRKAA1 PRKCSH PRPF38B PRR11 PRRC2A PRRC2C PSD3 PSMA7 PSMB5 PTPN11 PTPN12 PTPRK PUM2 PUM3 PXMP2 RAB1A RAB31
RAB3GAP1 RAD23A RALGAPA1 RASA2 RBFOX2 RBSN RCL1 REPS1 RERE REST REV3L RHOBTB3 RIGI RIMS2 RNF213 ROCK2 RPL10A RPL12 RPL19 RPL21 RPL23 RPL29 RPL30 RPL35 RPL37A
RPL4 RPL5 RPLP0 RPN1 RPS10 RPS18 RPS19 RPS20 RPS24 RPS27 RPS29 RPS4X RPS8 RSRP1 SACK1B SASH1 SCAF8 SCUBE2 SEC16A SEC63 SEMA3C SENP6 SEPTIN11 SF3B3 SH3BP5
SH3RF1 SHISA9 SHTN1 SIPA1L1 SIPA1L3 SKIL SLC12A2 SLC19A1 SLC24A3 SLC25A43 SLC31A1 SLC35F5 SLC39A11 SLC39A6 SLC3A2 SLC44A1 SLC7A2 SLCO3A1 SLTM SLX4IP SMARCC2 SMG1 SMG6 SMIM14 SMYD3
SNX29 SOS1 SPCS3 SPDEF SPG7 SPTBN1 SRGAP1 SRSF10 SSR4 ST8SIA4 STAU2 STC2 STIP1 STK24 STK26 STOM STYXL1 SULF2 SUMF1 SUMO2 SYNE2 SYTL2 SYTL4 TACC1 TANC2
TANGO6 TASP1 TBC1D8 TCFL5 TENM3 TET3 TEX264 TFF1 TFRC TJP1 TMCC1 TMEM150C TMEM165 TMEM64 TMSB10 TNPO3 TOP3A TP53 TPCN1 TPD52 TPR TPT1 TRIM33 TRIM56 TRIM66
TRIP11 TRIP4 TRPC4AP TSG101 TSLIG1 TTC3 TUBGCP5 TUT7 TXN2 TXNIP UBE2E2 UBE2I UBE2K UBE3D UBE4A UBXN4 UNC13B USP15 USP34 USP8 UTP20 UTRN UXS1 VAV2 VPS13B
VPS53 VPS8 WDR59 WDR75 WIPF2 WSB1 WWC3 XKR6 XRCC5 XRRA1 YME1L1 YY1 ZBTB7A ZC3H8 ZCCHC7 ZFP64 ZNF609 ZNF638 ZNF75D ZNF804B ZRSR2 ZSWIM5 ZXDC

Down-regulated or lower (499):
KNTC1, PTTG1IP, VKORC1L1, RAD9A, ZC3H18, DNAJB1, GOLPH3, UBE2H, NT5C3A, ATAD2, UBE3C, ACTN4, ALMS1, COX6A1, ANLN, ABCC5, GPATCH8, PTEN, VDAC2, LRP1B, LITAF, ODF2, GREB1, TPD52L1, MBTD1,
CA8, SOX13, NEK7, HS2ST1, UBR5, UQCRC1, EPB41L5, CDIN1, GON4L, ORC3, SPAG9, PPP1R13B, MBD5, CLTC, PPP6R3, RBM39, DDX56, BUB3, APPBP2, RPRD1A, BMP7, GAPDH, SLX9, TLK2, HEATR6,
FMN1, NRP1, ANKRD17, FANCI, ATP5MC1, RACK1, NFIB, TUBB, EEF2, USP37, PPIA, VMP1, RSRC1, CGN, FOXO1, IPMK, NELFE, R3HDM2, HDGFL3, FAM50A, TMEM178B, THSD4, DPY19L4, DLG1, XRCC6,
RBL2, SFXN5, UBE2D2, ZNRF2, HSPH1, KRT8, WDR83OS, ATRNL1, ASH1L, PTK2, CWF19L1, CD59, PFN1, OSGIN2, NT5DC3, ADCY9, PRKCA, ATP13A3, BCL9L, NBAS, PPP1R12A, ENO1, NEDD9, TMEM131L, TAX1BP1,
LAPTM4A, YWHAE, UBTF, KMT2E, SLC27A4, MAP3K1, HMGB1, SEC61B, DHX15, CFDP1, SCD, PMEPA1, POLR2L, CREM, TOP2A, SPTAN1, TCF12, TMEM120B, NHERF1, NR3C1, EVL, PKP4, EZR, CORO1C, ROCK1,
ATXN7, RTN4, HOOK2, KDM3A, SIK3, MARK3, SMIM44, NUMB, PPP2R5E, TAPBP, LRRC28, PUM1, WAC, PRDX5, SLC9A7, VCP, ASXL1, DMTF1, DDX42, CLIP1, CBFB, SUPT20H, MAP4K4, EDC3, SUCLG2,
PSMD12, TPM4, TSC22D1, IGFBP4, DIP2C, ITCH, KRT19, PI4KA, PRKDC, WWC1, PPM1G, G3BP2, ACTR2, VASP, ATXN2, UBE2L3, TNRC18, RAP1A, TMEM184A, ARPC2, MINK1, HSPB1, CNOT6, EIF2AK3, ANKIB1,
FZR1, SLC19A2, GPR137C, RALGDS, PAFAH1B1, UBAP2, UBE2G1, LMNA, ANK3, HERC4, CDC123, NUCKS1, TEX2, TTLL10, GNA12, UIMC1, CTNNA3, PER2, ISG15, EGR1, NHP2, PLEKHA7, RPS3, DSTN, SKA2,
FLOT1, IRF2BPL, PPP1CA, BIRC6, EEF1A2, MYH9, RDH11, AUTS2, RFWD3, KMT5B, DNAJC1, FBP1, PDS5A, HELLS, SMURF1, B4GALT1, SLC7A1, PTGES3, BRCA1, LONRF2, CCT3, FBXO33, PRKCI, SPPL2A, SFPQ,
UBR2, ZFHX3, ITGAV, ZBTB4, BCAP31, SNX24, ARFIP1, STRBP, NDUFB9, ACSL3, DHX40, MDH2, CMTM4, KDM5B, UGDH, SINHCAF, MECOM, RUNX1, DNMT1, CAMK2G, TCF25, RPL31, AGAP3, SENP7, SERF2,
IDH2, GNAS, COX6B1, MAN1A2, CNOT4, MDGA2, MGA, RASSF8, SCLT1, BLTP2, H3-3B, ZMYND8, TPBG, FRK, NCOA3, ARIH1, RBM14-RBM4, CKAP5, VAV3, THRB, EIF3H, METTL2A, CTBP2, PALLD, S100A11,
ABAT, NDUFAF6, RAB10, ZHX3, RPS13, TIMP3, UBL4A, RPL37, JARID2, EIF3I, HSPA8, KYNU, R3HCC1L, NKTR, LOC102724023, UBE2D3, LPP, LRRFIP1, WDR44, LARGE1, TEAD1, ZNF708, CORO1B, CLASP1, RHEB,
YWHAZ, TATDN1, PIK3C2B, MAP4K5, TUBB4B, TMEM245, PFDN5, RBM28, ILRUN, LARP4B, CENPF, UCK2, RNF216, NQO1, HEATR5B, TPM1, CCT2, SYPL1, RFC2, WBP4, TK1, WWOX, APBB2, EIF2AK1, EZH2,
TAOK1, NPNT, ITFG1, GNGT1, AREG, NHSL1, EPS8, RNASE3, KDM2A, LTBP1, UBE2B, SPOP, CCN5, LDLR, WEE1, NPAS3, ARRB1, ZRANB1, PTPN1, ILF3, PRCC, COX6C, MED27, SFMBT2, CEP104,
ZSWIM6, RAD23B, PAN3, CLEC16A, ANO10, FBXL18, TPM3, UQCC1, DARS1, RTN3, RPLP1, KRT80, KIAA1958, WIPF1, CPEB3, PEBP1, MAP4K3, SLC25A29, ZNF429, S100A10, HIPK2, P4HB, AKAP1, HIF1A, TMEM164,
USP9X, SRPK2, MCCC1, PHTF1, ATP6V0E1, SAP30BP, PAWR, FOXK2, MAGT1, THADA, RPL27, KRT18, BRIP1, PSME1, PRC1, NSMCE2, CAMSAP2, TUBA1B, NBEA, EAPP, SLC25A25, ABI2, ZFAND6, RPRD2, EEF1B2,
AMMECR1, FNDC3B, FAM193A, TNK2, SREBF2, PPM1D, GNB2, SETX, CLSTN1, PLCB1, SOS2, UBA2, USP32, YAF2, ACTG1, TRA2A, RARA, ACAD9, OGDH, PHF8, TAF15, CLIC4, MAP3K13, NALF1, WASF2,
EEIG1, VCL, LOC112694756, PHC3, WWTR1, NAV2, HSP90B1, DHRS4L2, CTSD, COPE, THOC7, ZNF516, IDE, ZNF331, CAAP1, COX15, SUPT6H, COPS3, MIDEAS, TBC1D5, HSP90AA1, AP3B1, MFSD11, NCOA5, GMPS,
FAM222B, AXIN1, RTF2, USP25, ARL15, N4BP2L2, RAB6A, GPRC5A, ZNRF1, BUB1, NDUFB2, MEGF9, TGFB1, DHRS7B, TBC1D14, TOP1, ETFA, PSMD6, MYO1E, CREB1, ZFAND3, AP3D1, LUC7L3, CBL, RPL15,
TBL1X, MAP3K3, XPO4, PAPSS2, TRIM24, NUP210L, KPNA3, PHAX, RHOD, WWP1, PKM, CANX, SLC25A24, PSMA3, NUP153, MAU2, PDE7A, UBB, DENND4A, AGR2, BICDL1, MSH2, PIK3R1, CBX5
